# Lack Ran-Mediated Toxicity Knock-In GSE142603 2

Organism: Mus musculus
Source: Enrichr library RNAseq Automatic GEO Signatures Mouse
Set type: genes differentially expressed between conditions of a GEO RNA-seq study

Up-regulated or higher (250):
Gm11892, Lratd1, Eif3b, Slc43a2, Kdm5c, Fgf9, Mgat1, Irgm2, Ppp1r21, Chid1, Bicra, Slc39a1, Gbp3, Mapk14, Ccdc91, Tgfb3, Fer1l5, Ptpn1, Arrb1, Zfp282, Crtc1, Zhx3, Gpc1, Lgals3bp, Gatad2a,
Grin3b, Tspan9, Tceanc2, Chd3, Gm3883, Ttc38, Fbxo42, Polr2a, Pex6, Tln2, Tyw1, Fam20c, Shc3, Tpt1-ps3, Cacng4, Foxb2, Prcc, Tbc1d10b, Myh11, Smarca4, Slc25a20, Ahnak, Znfx1, Dusp4, Lrrc17,
Eps8l1, Ddr2, Gm4332, Tspan15, Col2a1, Gm5859, Cbx8, Ptpn14, Col3a1, Ifit1, Rnf169, Ptger1, Lman2l, Slc25a47, Ints1, Slc25a34, Letm1, Slc35e4, Eef2, Zbtb17, Sgsh, Prob1, Smoc1, Or10ad1, Zfp622,
Pcdhga5, Rps23-ps1, Parp9, Svop, Oasl2, Zbtb3, Extl3, Rasl10b, Egln2, Nr1h3, Rrbp1, H4c17, Flywch1, Lpar1, Fam163a, Myh10, Snrk, Shc4, Tubb6, Spen, Lamb1, Gdf11, Nova2, Mfn2, Snx19,
Rps16-ps2, Tmcc2, Zfp553, Ece1, Castor2, Zfp628, Oas1a, Nsrp1, Rnf10, Ppp2r5d, Exoc8, RP23-354L15.1, Dpp6, Ntn1, Lrrc4b, Rpl15-ps3, Mtcl1, Kcnj12, AW011738, Ctnnbl1, D2hgdh, Ptprh, Eeig1, Hic1, Adar,
Dgcr2, Neurl4, Fam3c, Uba1, Irf7, Vps18, Tmem115, Wiz, Vwf, Ddx23, Urgcp, Foxc1, Adamts8, Mapk8ip3, Rpl3, Atf5, Scara3, Clmp, Slc39a7, AI464131, Pcdh1, Zfp775, Tsc2, Psmc1, Trib2,
Eif2s3x, Dynll2, Meis1, Pdzd4, Trim8, Rpl10, Pcdhb11, Cdh22, Oxsr1, Trpm2, Gm29609, Mmp15, Lrrtm1, Pcdha8, Pdcd11, Extl2, Zfp125, Cnot12, Tbc1d16, Cbx4, Ildr2, Polr1g, Gpr37l1, Myh14, Thrap3,
Sh3rf1, Gm5124, Spry4, Myh9, Dpysl2, Syt9, Hdac5, Heg1, Megf8, Apc2, Btrc, Atp1a2, Snrnp35, Cep250, Golga3, Tspyl1, Hyou1, Fn1, Btbd2, Gm17709, Kcnf1, Pfdn2, Epsti1, Ahnak2, Numa1,
Col1a2, Lrtm2, Gpr107, Smad4, Pcdhb12, Wscd2, Rab11fip4, Nucleolin, Prr12, Ksr1, Snurf, Atp9a, Bcor, Golga2, Gm9670, Dpysl5, Cit, Slc38a10, Drosha, Rnf43, Gm7887, Dctn1, Bcorl1, Nop53, Sil1,
Zfp93, Peak1, Fat1, Tspan31, Uaca, Mn1, Stab1, A930018M24Rik, Gpat4, Cad, Gm5067, Zswim9, Med16, Clcn6, Gm26992, Gm15185, Tchh, Tmem150c, Clip2, Kidins220, Kcng1, Ntng1, Dhrsx, Rpl36a-ps2, Cacna1i

Down-regulated or lower (250):
1600012H06Rik, 1700028B04Rik, 3110053B16Rik, 9330151L19Rik, AC152063.15, Adamts20, Adi1, Amd2, Amy1, Ang, Ankrd16, Ap1g2, Ap3m1, Arglu1, Asah1, Ascl1, Aspa, Atg4c, Atp11b, B3galnt2, Bbs10, Bbs5, Bbs7, BC030336, BC030867,
BC035947, Bglap3, Bloc1s6, Ca2, Cabcoco1, Catip, Catspere1, Catspere2, Ccdc24, Ccdc39, Ccdc74a, Ccdc81, Ccl17, Ccna2, Cd69, Cdc6, Cdk2, Cenatac, Cep43, Cfap144, Cfap299, Cfap300, Cfap69, Cfl2, CH25-588N10.2,
Chi3l1, Cimip6, Clk1, Clk4, Cntf, Col6a1, Coq10b, Cplx3, Cpne6, Cxadr, Cxcl15, Cyp51, Dach2, Ddit4l, Dlx1, Dmac2l, Donson, Dpy19l1, Dpy19l2, Drc11, Dync1i2, Dynlt1b, E2f5, Ect2l, Efhb,
Epyc, Ermard, Etfrf1, Exosc1, Exosc8, F3, Fam76b, Fancl, Fau, Fbxl13, Fbxl4, Fgf5, Fhad1, Fubp1, Galnt12, Gbp11, Gins2, Gk, Gm11992, Gm12258, Gm17971, Gm19963, Gm20474, Gm28661, Gm29427,
Gm43064, GM43796, Gm527, Gm8113, Gng13, Gnl3, Gnpda2, Gnpnat1, Gnrh1, Gtf2a2, Gulp1, Hacd1, Herc4, Hnrnpdl, Htra4, Idi1, Ifrd1, Igflr1, Il18, Il33, Ing2, Kdm5d, Khdc4, Lacc1, Lgals12,
Lrp13, Lrrc27, Lrrc34, Lsm7, Lxn, Map3k14, Map6d1, Marveld2, Mat2a, Mbip, Mc4r, Mcemp1, Mcts1, Med17, Med7, Mesp2, Mospd2, Mroh7, Mrps10, Msmo1, Mterf3, Mthfd2l, Mtmr2, Mtx3, Nae1,
Ncaph, Nedd9, Nek5, Npy, Nrep, Nsmaf, Nt5dc1, Nudcd2, Odf4, Orc6, Pbk, Pcmtd2, Pdcd10, Pde8a, Pex3, Pex7, Pfdn4, Pfkfb2, Pigp, Pipox, Plgrkt, Plk5, Pnisr, Pnpt1, Polr3e,
Ppp1cc, Ppp4r4, Ppt1, Prpf39, Prtn3, Pts, Pttg1ip, Rapgefl1, Rbis, Rfc3, Rgs11, RP24-560O24.2, Rpl10-ps3, Rpl27a, Rpl3-ps1, Rpl5, Rps12-ps3, Rps27, Sack1d, Sbk3, Sema3b, Septin7, Serpinb1a, Serpinb1b, Sesn1,
Shcbp1l, Siah1a, Ska2, Slc16a8, Slc25a40, Slc2a4, Slc30a5, Slc38a2, Slf1, Snhg16, Snrpg, Spmap2, Spocd1, Ssh3, Stx3, Stxbp3, Suclg2, Sugct, Syap1, Sycp2, Tbc1d23, Tcp11l2, Tekt1, Tekt4, Tfr2,
Tgds, Thap6, Tial1, Tmem181a, Tmem181b-ps, Topbp1, Traip, Trnt1, Tspan2, Ttc14, Tuba1c, Tubgcp3, Txnl1, Ubxn11, Ugt8a, Usp14, Uty, Vcpkmt, Wdr54, Wdr93, Wsb1, Zfp1008, Zfp280c, Zfp639, Zranb2

Study: GSE142603
